Organism: Homo sapiens
Source: Enrichr library LINCS L1000 Chem Pert Consensus Sigs
Set type: genes differentially expressed after treatment with a drug or compound
Resource: https://maayanlab.cloud/sigcom-lincs/#/Download

Up-regulated or higher (248):
TARBP1, RAB40B, TMEM100, SPARCL1, HAPLN1, CYP2C9, CCNF, SDF2L1, RGS4, WNT5A, SRC, CACNA2D2, DIAPH2, SLC26A2, CHI3L1, LMNB1, STEAP1B, PTPRZ1, LAMB3, TSPYL5, KIF23, NCAPD3, KIF20A, PCGF2, EEF1A2,
G0S2, DYNC2H1, PRSS12, CDKN1B, PTGER3, ODC1, PDIA4, EXT1, DMXL2, FN1, COL7A1, SCD, CAV1, CSRP2, SORL1, RAMP1, STEAP1, LPCAT1, ALDH1A3, DDAH1, KLK3, AGL, NKX3-1, OLFML3, ASCL1,
DES, ABCG2, PALLD, PNMA2, BEX1, IL1R1, TDRD12, EZR, CES1, LAMC2, FXYD3, PCOLCE, RIPK4, BGN, TARP, TRPM4, JMJD6, PTCH1, HMGB2, NTHL1, RELB, ACAT2, KLK2, HSPA8, GPM6B,
NLGN4X, TCN1, IL17RB, HNRNPL, RPP38, IL1RAP, MYBPC1, PLEK2, TMSB15A, SULT1A1, FAR2, SLC24A3, MYBL1, APOD, MMP1, SERPINB5, RGL2, STARD13, TPBG, TP63, SLC25A14, ATP2B4, PFN2, RBBP8, SYBU,
DMD, RAD9A, NUDT11, LAMA4, ABAT, ACVR1B, A2M, CANT1, ABHD6, ERAP1, ACSL1, WEE1, WFDC1, CDC45, MCM6, HELLS, CSRP1, SLC1A1, PPP1R3C, CD248, ANXA6, DDR2, POSTN, LTBP1, KRT19,
C9, AZGP1, GATA2, NT5E, TCF7, IARS2, GABBR1, ISL1, COG7, ACTN1, BCHE, COLEC12, NUTF2, CHCHD7, SMC1A, CLC, SCG5, SPA17, OFD1, SCRG1, FCGBP, SYNM, IGSF3, DLG5, TBX2,
TPST1, VCL, MARCKS, NR0B1, GINS1, STUB1, TWIST1, SEMA5A, NRCAM, AMIGO2, SNAI2, TPM2, SERPINA1, PDGFRA, SCG2, LUM, MRTFB, ANGPT1, HOXC4, USP7, MECOM, CEACAM6, TOP2A, ABCC3, ACAN,
TMEM231, HEY1, IRS1, SPINT2, MTMR11, EMP2, MSMB, S100P, EMILIN1, LY6E, TF, TRIP13, GP1BB, NME4, SRSF6, CAMP, ABHD2, TENM1, MGP, SMAGP, CD9, NDC80, PTN, ZW10, RGL1,
CAV2, PDE8B, MCM3, TSPAN8, PFKL, ADGRG2, FUS, METRN, COL1A1, NKX2-2, CDH1, CA2, CCNB1, SPINK1, SCUBE2, CPT1A, MAOA, MICALL2, FANCI, COL1A2, LUC7L, WLS, CIAO3, C7, MMP9,
ACTG2, COL3A1, ANXA10, MYH10, IGFBP2, PPP1R7, PLCB1, OPHN1, SAMD4A, KLF5, RUVBL1, COL6A1, GRAMD1C, EFNB2, NDRG1, FERMT1, GLB1L2, MLC1, GALNT11, NEFH, DNAJA3, SELENOW, IRS2

Down-regulated or lower (248):
AIM2 PHACTR2 PDZK1IP1 BBOX1 EPHX1 PDGFRL COMMD10 SIDT1 CXCL8 BAZ2B CYC1 GTPBP8 DEPTOR TAC1 MAP7 PLK2 TRAT1 TNFSF10 MGAT2 CLEC2B IFITM1 RSAD2 POLR2L IFITM3 CLDND1
KCNAB2 RCBTB2 RAD51C DACH1 RIPOR2 WIPF1 SEC61G GSTA1 ZNF189 SELL LRIF1 IL11 CITED2 PLXNC1 ASNS MCTP2 ZNF652 SLC19A2 MAP3K8 CTSB NR3C1 CD36 SPTAN1 DNAJB9 VCAM1
CREB3L2 BET1 TPP1 S100A2 CAVIN2 TM4SF1 ADA2 LY96 CD86 ALG8 MAF KRCC1 IL6R IKZF1 QDPR LSM5 ITPR1 REG1A CYCS EIF5 AKR7A2 ACAT1 ATF3 NR4A2 SMCO4
SERPINI1 GATM PRKCH CAPRIN1 AP1S2 OXA1L HMGB3 MALL DCK HEBP1 SLC33A1 JCHAIN LPAR6 CLU CXCL5 PPP1R16B PRDX2 SLC25A46 LRRC8D GDF15 TXNDC15 CYTIP LRRC17 PPP1R15A CASP10
SLC34A2 CCN5 CRABP2 PLAU VLDLR CD55 ABCC5 GPX1 GREM1 PDGFD PI3 CFB BSG LCN2 SUPV3L1 HBD TCIM MAPK6 SST PLAGL1 CPB1 GOLT1B FBXL7 FDXR CD44
SLC15A2 LBH RIT1 PEG10 EVI2A NPC1 ASS1 NREP RBP1 CD48 CCR2 SLC30A1 CXCL12 ALAS2 BLVRB WIPI1 CXCL10 EGR1 CXCL2 ARMCX3 B3GNT2 SLC38A1 CLDN8 TLK2 EIF4A3
LY86 ITGAL FOSB HTR2B FABP4 SLC47A1 STK10 PMP22 CAPZA2 CDC34 HBB AKR1B1 ITK DUSP1 PTPRD ZNF264 SHMT2 PTP4A1 CD300A DCLK1 SIK1 DAZAP2 RNH1 PTGER4 ALDH1A1
TMEM158 THBD CXCL3 TAX1BP3 IFRD1 FLT3 IL18 WDR41 CD27 ARF4 GPRC5C STAM ARHGEF3 RGS1 LRP2 APBB2 RAB11FIP1 CUX1 KYNU MAMLD1 KLHL9 GPER1 ALDH3B2 AHSP MCOLN1
PHLDA1 TSPAN5 RGCC MAL ATP10A ST6GALNAC5 TPK1 IL32 STAT4 CDKN1C ITFG1 CD69 LAPTM4B AKR7A3 TRAM1 DUOX2 PIK3C2A CLIC5 MAT2B NEU1 KRT81 MAN2A1 GNAS NUSAP1 CLEC3B
RABGGTB PCSK6 IDO1 FYB1 MSRB2 AGTR1 MAP1LC3B HLA-DQA1 PIGR CDKN1A UQCRB E2F2 FRMD4B TSPAN12 MXI1 GIMAP6 NHERF1 IFITM2 MFSD6 SLC7A11 SSR1 KAT2B ALDOB

Gene list: 3-Deazaadenosine
